Organism: Homo sapiens
Source: Harmonizome dataset Carcinogenome Chemical Perturbation Carcinogenicity Signatures
Set type: small molecule perturbation
Association: gene-small molecule perturbation associations by differential expression of gene following small molecule perturbation
Measurement: gene expression by L1000 assay

Increased expression (12):
CNRIP1 ABCC5 SGCB KLHL9 OLFML2B RALA FYN AGR2 DUSP11 CCDC85B TICAM1 COMMD8

Decreased expression (13):
TARBP1, HAT1, CCDC86, GDF15, HMG20B, DNAJA3, DECR1, IFRD2, HEATR1, PPP2R5E, FOS, VRK2, SPG11

Gene set: CRCGN017_MCF10A.WT.HP_24H:J24
pregnenolone 11.57 um perturbation at 24 h in MCF10A.WT.HP (Carcinogenome)
